LJP005 MCF10A 3H-PD-184352-3.33
Homo sapiens, Enrichr library LINCS L1000 Chem Pert

Set type: genes differentially expressed after treatment with a drug or compound
Resource: https://clue.io/

Up-regulated or higher (35):
MATN2, SNAP25, SLC26A2, DEFB1, KCNJ16, RGS2, ID2, EPHX1, GPX3, TNS1, HPGD, MAGED1, AKR1C3, ADCY9, SEPTIN8, VAV3, NR2F2, IFI6, CITED2, ALDH3A2, LUM, MEIS1, VGLL1, SLC24A3, SCGB1A1,
CRYAB, TSC22D3, PIR, HMOX1, KAZN, CDH1, TLE1, NEAT1, BST2, NPR3

Down-regulated or lower (55):
MAFF, SCG5, ASPH, STX1A, SPRY2, ETV5, LIF, NT5E, PLAUR, GCH1, SYNJ2, F5, DKK1, PLAU, PHLDA2, HMGA2, SHB, GEM, CHI3L1, HES1, DUSP4, G0S2, F2RL1, LYZ, MYC,
KCNN4, MMP9, SOX9, IGF2BP3, TNFRSF12A, VEGFA, DUSP6, AREG, EGR3, RGS17, GPR37, RGS10, ETV1, BIK, EREG, TGFBR2, ACTN1, ARL4C, AMIGO2, SOD2, PDGFA, IER3, SPRY4, CXCL9, TRIB2,
TFF1, FOSL1, HBEGF, PHLDA1, TMEM158
